Set: NR4A2 knockdown 96h A549
Species: Homo sapiens
Database: Enrichr library L1000 Kinase and GPCR Perturbations
Set type: genes differentially expressed after knockdown, knockout, mutation or overexpression of the named gene
Resource: https://clue.io/

Up-regulated or higher (300):
AAMDC, ACADL, ACOX3, ACOXL, ACSL6, ADCY1, ADNP2, AFAP1, AFF2, AGBL3, AKAP11, ANKRD34C, ANKRD36BP2, ANP32A, ARFGEF1, ARHGAP44, ARHGEF15, BBS7, BBS9, BMP3, BPESC1, BTBD18, BTN2A3P, C8orf44, CASQ1,
CCDC121, CCDC144A, CDC40, CFAP68, CFAP74, CHRNB3, CHRNB4, CLCA3P, CLCN4, CLDN11, CMKLR2, COX5B, COXFA4L2, CSNK1A1, CSRP1, CSRP3, CTIF, CYSLTR1, DCAF13, DCAF4, DDO, DELE1, DHX34, DKFZP547G183, DMC1,
DNAH2, DNAJC28, EDA, EDN2, EID1, EIF3K, EIF3M, ERCC4, ERH, FAM106A, FAM135A, FAM13C, FAM186A, FAM193B, FAM224A, FAM76A, FLJ21369, FOXD3, FRYL, FUT2, G3BP1, GABRA6, GH1, GIT2, GLP1R,
GLRA1, GLRA3, GLRX, GNAT2, GP5, GPALPP1, GPR21, GPR65, GPR75, GREB1L, GSC2, GUCY2D, HERC4, HEXA-AS1, HHIPL2, HMGN5, HNRNPA3P1, HOXA1, HOXA5, HSD3B1, ID2B, IDS, IFNA16, IFT56, IKZF1,
IL12B, IL2RA, IL5RA, IMPG1, INPP5E, INVS, IQCH, IRF7, KCNV2, KLHL35, KRT35, LARP1, LCMT2, LDHAL6B, LILRP2, LIN7B, LINC00588, LINC00837, LOC100127886, LOC100130741, LOC100131510, LOC100505960, LOC100507424, LOC51145, LOC729799,
LOC81691, LPL, LRRC19, LTK, MAGEA11, MAGEB4, MAMLD1, MAP1LC3C, MAP6D1, MGC13053, MGC4859, MOGAT2, MPL, MRPS18C, MTMR8, MUM1, MYCNOS, MYO7B, MYOZ2, MYT1, MYT1L, N4BP2L2-IT2, NANS, NDUFA8, NDUFAF5,
NECAP1, NEIL1, NIT1, NKIRAS2, NMBR, NOS2, NOTCH3, NPAP1, NPHP1, NPIPA1, NPR3, NPY2R, NRG2, NVL, OR2F2, OR2J2, OR2S2, OR2W1, PARPBP, PAX1, PCBD1, PCDH11X, PCDH11Y, PCDHB17P, PCNA,
PDE4C, PEX5, PF4V1, PFKFB2, PHF24, PHF7, PODNL1, PPARGC1A, PPP4R2, PRKAG2, PRKCG, PRO2012, PRO2964, PSG11, PSMA5, PTBP3, PTH, PTPRJ, QTMAN, QTRT1, RAB6A, RAB9BP1, RAC1, RAD51, RALGDS,
RARS2, RASGRP2, RAVER2, RBM12B, RBMXL2, RFX3, RFXAP, RIT2, RNF17, RPL13, RPL5, RPL6, RPL7, RPL9, RPS14, RPS14P3, RPS17, RPS7, RRN3P1, SAP30L-AS1, SCAI, SDAD1, SEC24D, SELENOP, SEMA6A,
SERPINB7, SIGLEC6, SLC25A30, SLC25A31, SLC4A10, SLC4A5, SLC6A5, SNX16, SP140L, SPATA31F2P, SPG7, SPICE1, STXBP3, SURF1, SYCE1L, TAAR5, TAF11, TAGLN2, TAS2R14, TBC1D13, TBC1D29P, TBC1D30, TBX5, TCEAL4, TEX13B,
TGFB2, TGS1, THAP9, TIAM1, TIMM17A, TJP3, TLE2, TMA7, TMEM254, TNFRSF1A, TNFRSF4, TNK1, TRIM10, TRIO, TRPM6, TSPAN2, TTTY2, TUB, TUBA3D, UBA7, UBE2I, UCP2, VENTXP1, VHL, VPS26A,
VPS8, WNT2B, YWHAZ, ZC3H11A, ZC3H3, ZC3H7B, ZFAND1, ZFHX2, ZFYVE16, ZFYVE9, ZNF205-AS1, ZNF214, ZNF221, ZNF343, ZNF355P, ZNF394, ZNF471, ZNF500, ZNF536, ZNF614, ZNF674, ZNF780B, ZNF80, ZNF81, ZNF839

Down-regulated or lower (300):
ABCA7 ABCG4 ABCG5 ABHD8 ACADS ACBD4 ACTR8 ADAM20 ADAM23 AGFG2 AHCYL1 AKR1C3 AMIGO2 ANXA2P3 ARFGAP2 ARMC8 ASAP3 ATAD3A ATP13A3 ATP1B1 ATP5F1D AZI2 B3GNT4 BANP BARX2
BCAP29 BCL2L10 BEAN1 BIRC5 BLVRA BOP1 BPGM BPNT2 C11ORF48 C1R C2orf72 C3orf52 CA9 CACNA1G CACNG1 CADM4 CAND2 CARD10 CARHSP1 CARS2 CAVIN1 CCNL2 CD207 CD44 CDK2AP1
CDK5R2 CDK7 CDS1 CHAD CHST3 CLN8 CLPP CLTB CNGB3 CNR2 COL18A1 COPS8 CPQ CRYGC CSTPP1 CTCF CXCR3 CXCR6 CYLC1 CYP20A1 CYP2B6 CYP4F12 CYP7B1 DESI1 DHX32
DPEP3 DUOX1 EFNA5 ELAC2 ELP4 ENOSF1 EPHA1 ERBB3 ESPL1 FAM110D FAM168A FAM3A FAM53B FARSA FBXO21 FBXO42 FGF18 FKRP FKSG49 FOXJ1 FOXM1 FPR3 FURIN FUT5 FUT7
GDF15 GEM GFRA3 GGCX GJB3 GJD2 GON4L GOT2 GP2 GPAA1 GPN2 GPX1 GPX7 GTF3C2 H1-1 H2AX H4C6 HAND2 HAND2-AS1 HFE HIVEP3 HMCES HMGB1 HOXA2 HOXB3
HS3ST1 HTATIP2 HTR1D HTR7P1 ID1 IGFALS IL11RA IL24 IL36A IP6K1 IRAK1 IRGC ITGA10 KAT8 KCNA2 KCNK3 KDM4A KHDC4 KIAA0040 KIDINS220 KIF1C KIF5C KLF12 KLHDC10 KLK13
KRI1 KRT38 KRT76 LBX1 LEMD3 LGALS4 LMO1 LOC100507284 LOC145678 LRP1 MAF MAFB MALL MAPK13 MARCHF7 MBD3 MED31 MGAT1 MKLN1 MLEC MLL4 MOK MRC2 MRPL28 MRPS14
MRPS18A MTHFR MTMR1 MTRR MUC3A MUC8 MYO7A MYOC NCOA2 NECTIN2 NFATC1 NFYA NIN NIPBL NPC1L1 NPR2 NUP50 NYNRIN OR10C1 OR1A1 ORMDL2 OTUD7B PGAP6 PGF PHTF1
PIGQ PIGV PITPNC1 PKLR PKMYT1 PKNOX2 PLEKHH3 PML POLR2E POP7 PPP1CB PPP1R17 PPP1R2C PPP2R2D PRKN PROC PSD4 PSMC3 PSMC3IP PTDSS2 PTH1R PTPRG PUF60 RAD51B RCE1
RNF40 RNF8 RNPEPL1 RPS28 RXRB RXYLT1 SCN1B SEC14L4 SEC62 SENP7 SERPINB3 SESN1 SH3GL1 SHARPIN SKAP1 SLC12A9 SLC25A12 SLC25A40 SLC2A2 SLC35C1 SMAD6 SMO SNRNP35 SNX7 SOCS3
SPINK1 SPRR3 SPSB3 SRC SSTR1 STAMBPL1 STK11 SUCLG1 SUMO4 SYDE1 SYNJ2 TAB2 TAFAZZIN TCL1A TDRD3 TENT4A TIMM10 TLE4 TMCO1 TMSB10 TOP3A TPI1 TPRA1 TPT1 TRAF3IP2
TRBV10-2 TRIB3 TRIM24 TRIM27 TRIM36 TRIP12 TTLL3 TUBA8 TUBG1 TXNRD1 UBA3 UBE2D1 USP11 UTRN VPS28 VWA7 WDR59 ZBED5 ZBTB48 ZKSCAN7 ZMAT4 ZMYM5 ZNF227 ZNF507 ZNF747
